Organism: Homo sapiens
Source: Enrichr library SysMyo Muscle Gene Sets
Set type: genes differentially expressed in disease samples or models against controls
Resource: http://sys-myo.rhcloud.com/

Up-regulated or higher (45):
- EGR2 (early growth response 2)
- LGR4 (leucine rich repeat containing G protein-coupled receptor 4)
- COL14A1 (collagen type XIV alpha 1 chain)
- IGFBP3 (insulin like growth factor binding protein 3)
- SNORA37 (small nucleolar RNA, H/ACA box 37)
- CHAC1 (ChaC glutathione specific gamma-glutamylcyclotransferase 1)
- DSP (desmoplakin)
- SLC1A4 (solute carrier family 1 member 4)
- LIPG (lipase G, endothelial type)
- INHBE (inhibin subunit beta E)
- IL6 (interleukin 6)
- CXCL12 (C-X-C motif chemokine ligand 12)
- SLC7A11 (solute carrier family 7 member 11)
- IGFBP7 (insulin like growth factor binding protein 7)
- JAG1 (jagged canonical Notch ligand 1)
- SFRP4 (secreted frizzled related protein 4)
- LDLR (low density lipoprotein receptor)
- GDF15 (growth differentiation factor 15)
- LOC101060664
- PLPPR4 (phospholipid phosphatase related 4)
- IER3 (immediate early response 3)
- SCD (stearoyl-CoA desaturase)
- COL4A1 (collagen type IV alpha 1 chain)
- LOC100508227
- LGMN (legumain)
- TNIK (TRAF2 and NCK interacting kinase)
- HAPLN3 (hyaluronan and proteoglycan link protein 3)
- CCL2 (C-C motif chemokine ligand 2)
- OLFM2 (olfactomedin 2)
- LOC100130000
- MXRA5 (matrix remodeling associated 5)
- CARMN (cardiac mesoderm enhancer-associated non-coding RNA)
- TMEM119 (transmembrane protein 119)
- PCDHB4 (protocadherin beta 4)
- LOC100509635
- PTGIR (prostaglandin I2 receptor)
- BGN (biglycan)
- FLJ20518
- GAS7 (growth arrest specific 7)
- INHBA (inhibin subunit beta A)
- ME1 (malic enzyme 1)
- BMP1 (bone morphogenetic protein 1)
- POSTN (periostin)
- TANC1 (tetratricopeptide repeat, ankyrin repeat and coiled-coil containing 1)
- GDF6 (growth differentiation factor 6)

Gene set: MGS263 Human FSHD prim myotube diff v undiff GSE26145
Study: GSE26145
